Organism: Homo sapiens
Source: Harmonizome dataset LINCS L1000 CMAP CRISPR Knockout Consensus Signatures
Set type: gene perturbation
Association: gene-gene associations by differential expression of gene A following perturbation of gene B
Measurement: gene expression by L1000 assay

Increased expression (250):
RPS4Y1, ADI1, EIF1AY, KDM5D, MAP7, SERPINE2, PRR7, GSTM3, CSGALNACT1, SRGN, DCXR, ITGAE, HOPX, RPS5, NRGN, VCAM1, ACOT9, ECI2, CD300A, SLC47A1, FAM171A1, CDC42, CCNB1IP1, PRKCQ, POLE2,
PSMD10, CLC, LTF, DMBT1, CCNB2, KIF20A, SLC44A4, SLC4A4, CA2, TMEM14B, IMPA2, PCNA, COMMD8, MLF1, BIRC5, CSRP3, HMGN4, AMD1, ADD3, ODC1, CETN2, TCF21, SDHAF3, GPR65, FERMT1,
SKIC8, CLCA1, RPP40, JCHAIN, PIMREG, AQP4, RNASE2, DDX3Y, LXN, LYZ, XPNPEP1, BAD, PRPS1, CD48, THAP11, PDGFRA, ICAM2, SLN, NXT1, GALC, YME1L1, SIVA1, PSRC1, PSME1, FKBP10,
CD9, TPM4, DLGAP5, POLB, IL7, PDLIM2, MEF2C, GJA1, CRYM, RPA2, SNRPB, SERPINB6, H2AZ2, PPP2R3C, HS3ST1, TLCD3A, POLE3, CEMIP, TBX2, SFTPA2, IFT57, CENPE, HMGB2, COLEC11, APOO,
KLRB1, HBB, ZBTB18, LST1, ELOVL6, MKKS, MAD2L1, AKR7A2, NT5DC2, ANXA6, OTULINL, ARL3, GTPBP8, COPS3, BLTP2, MB, PRUNE1, POP4, GSAP, TMEM38B, CIAO3, NTAQ1, ENC1, ABHD10, KAZN,
PDE4D, CSTA, COPS4, RUVBL1, CNPY3, DSE, PRMT1, TMEM168, PKIA, OLFM4, PACSIN3, INPP5A, CHPT1, SPINT2, ACAT2, CYBRD1, SFTPD, SLC25A11, CD69, TUBA1A, PPP1CB, SPON1, ORC4, THAP12, CASP10,
PRKD1, TSPAN12, NPR3, F12, LPAR6, GNPTAB, BANK1, NPM3, GZMA, EMP3, TNNI2, DEGS1, GUCY1B1, S100P, GCA, NKG7, CHST15, RLIG1, POMZP3, TEAD4, GNG7, GINS1, PLA2G2A, CXCL5, TMEM100,
ADGRG6, AMPD1, NVL, ENDOD1, AKR7A3, KLK3, RETREG1, BAMBI, SLC3A1, NDNF, GUCY1A1, GALNT3, PRG2, MYCL, RAB4A, ATP2A1, P3H2, ASNSD1, GSTO1, RPA3, RHOC, CXCL2, SMYD3, ILF2, BCL7C,
MAP3K5, GMNN, EFNB2, INSIG1, LGALS13, EAPP, GNG12, MSLN, CLEC10A, DYNLT1, MYB, SUB1, SCRG1, TMEM106C, STAT4, PENK, NFE2L2, FHL1, RCN2, BCAS3, RAB40B, CRLF1, ARMCX6, CTBP2, SFTPC,
IL18RAP, RBM3, RAB32, SELENOW, HADHA, IGSF6, ID3, EEF1E1, PHTF2, IGFBP2, CDCA4, S100A6, JAG1, RAB20, H2AC25, HAUS4, IFT52, ZCCHC10, PSMD13, DLST, PDE4B, VBP1, CRIP2, ACTL6A, HAT1

Decreased expression (249):
XIC NFKBIE IFI44L IFI27 GNAS ISG15 HSPA1A MX1 APOD IFIT1 LGALS3BP OAS2 IER5 OAS1 GOLGA8A COL15A1 C3 OAS3 G0S2 PEG10 MAFB TENT5A CXCL10 TPBG CRABP2
MX2 PDZD2 TRIM22 UCP2 BIK MGLL SEMA3C TUBB2A TIMP3 CFB NEAT1 SPINK1 MAGEA3 IFI44 PPL LARP1 DNAJA1 ASS1 STC1 CEBPB SORBS1 ZBTB35 IFI6 ZNF281 RSAD2
IFIT3 POU2AF1 CES1 DOCK9 AZGP1 IGFBP5 EGR2 BEX1 BAG3 PKD1P1 ALB IRS2 SERPINA1 NPIPA1 GRIA2 THBS4 VEGFA BST2 MFAP5 SELENOP TAOK3 SEC62 IRS1 OSBPL10 EGR1
PCDH9 CXCL11 OLFML2A CXCR4 ASPN MBNL2 PAX5 L1CAM RGCC ROBO1 MAFG TSC22D2 SMC1A CHAC1 ARL4A LY6E IFIH1 WNK1 AREG DDX21 EMP1 USP9X PODXL AKR1C2 SOX4
RHOBTB3 TPD52 TNC ZFAND5 PMAIP1 POSTN CHGB STAT6 PLXNA1 SFRP1 CDKN1A CTSA BRD4 IGF1 IGF1R SLC35G2 FGB ZCCHC2 PFN2 RGS16 EIF5B AHNAK2 SLC20A1 GPNMB GDF15
PRRC2C DHRS2 RIGI SMARCC2 PFKFB3 TUBB2B SLC1A3 DMD ADH1B GADD45A ZMAT3 IGF2BP3 TNFSF10 NCOR2 ASPH ZBTB16 KAT6B ANGPTL4 ORM1 RASGRP3 MXRA5 TYMP ACSL1 LAMB3 SLC6A14
SLC7A1 TWIST1 EPB41L3 RBMS1 INSR PNISR FLT1 SAMD9 TAP1 USP6NL DAAM1 LHFPL6 KYNU ABHD6 LRRFIP1 AHCYL1 HERC6 CHD7 COL4A1 PLAU BHLHE41 ANKRD11 PHLDA1 RASA4 OPHN1
FN1 CNTN1 LRP8 SCD5 TRPS1 HLA-F EFR3A ENPP1 SCD ITIH5 SPATS2L FBXL12 WARS1 DHRS9 HNMT ADAR XAF1 RUNX1T1 MIR22HG SETBP1 F3 ADGRL2 MITF ADIPOQ GSN
RREB1 CPE NCOA3 PDGFD UBA1 GYG2 KCNB1 MARCKS USP7 COL6A1 SCPEP1 RB1 TIPARP ARHGEF12 TPP1 KLF6 MAGEA12 ZEB2 SMARCA1 BRD2 ITGA3 TRANK1 GAPDH MEX3C LAMP3
NRXN3 CST1 DDX42 H2BC5 MAP1LC3B PARP12 HSP90AB1 MLXIP MBD2 KMT5B HMOX1 DAAM2 IGFBP6 OASL FGA MET MKNK2 SPEN SCGB2A2 SGCE CAPN6 SECISBP2L CACNA1A GTPBP2

Gene list: L3MBTL1
l(3)mbt-like 1 (Drosophila). This gene represents a polycomb group gene. The encoded protein functions to regulate gene activity, likely via chromatin modification. The encoded protein may also be necessary for mitosis. Alternatively spliced transcript variants encoding different isoforms have been identified.[provided by RefSeq, Sep 2010] (NCBI Entrez Gene Database, 26013)
Link: https://ncbi.nlm.nih.gov/gene/26013
